Organism: Homo sapiens
Source: Enrichr library LINCS L1000 Chem Pert
Set type: genes differentially expressed after treatment with a drug or compound
Resource: https://clue.io/

Up-regulated or higher (64):
- AGL (amylo-alpha-1,6-glucosidase and 4-alpha-glucanotransferase)
- AQP1 (aquaporin 1 (Colton blood group))
- ARAP2 (ArfGAP with RhoGAP domain, ankyrin repeat and PH domain 2)
- ATF1 (activating transcription factor 1)
- ATP2C1 (ATPase secretory pathway Ca2+ transporting 1)
- ATXN10 (ataxin 10)
- ATXN2L (ataxin 2 like)
- BICD2 (BICD cargo adaptor 2)
- BMP7 (bone morphogenetic protein 7)
- C2CD2L (C2CD2 like)
- CAD (carbamoyl-phosphate synthetase 2, aspartate transcarbamylase, and dihydroorotase)
- CAPG (capping actin protein, gelsolin like)
- CAPRIN1 (cell cycle associated protein 1)
- CBLL1 (Cbl proto-oncogene like 1)
- CCDC144A (coiled-coil domain containing 144A)
- CCL17 (C-C motif chemokine ligand 17)
- CDC40 (cell division cycle 40)
- CPD (carboxypeptidase D)
- CRAT (carnitine O-acetyltransferase)
- DBH (dopamine beta-hydroxylase)
- DNMT3L (DNA methyltransferase 3 like)
- DSP (desmoplakin)
- DUSP22 (dual specificity phosphatase 22)
- DYNC1LI2 (dynein cytoplasmic 1 light intermediate chain 2)
- EBP (EBP cholestenol delta-isomerase)
- ENDOU (endonuclease, poly(U) specific)
- EPHA3 (EPH receptor A3)
- EXOSC4 (exosome component 4)
- F5 (coagulation factor V)
- FAM149B1 (family with sequence similarity 149 member B1)
- FBXO11 (F-box protein 11)
- FLNA (filamin A)
- GCFC2 (GC-rich sequence DNA-binding factor 2)
- HNRNPH3 (heterogeneous nuclear ribonucleoprotein H3)
- HSPA13 (heat shock protein family A (Hsp70) member 13)
- HUS1 (HUS1 checkpoint clamp component)
- IFRD1 (interferon related developmental regulator 1)
- IGF1R (insulin like growth factor 1 receptor)
- IGHM (immunoglobulin heavy constant mu)
- KCNJ5 (potassium inwardly rectifying channel subfamily J member 5)
- KCNK7 (potassium two pore domain channel subfamily K member 7)
- KDELR2 (KDEL endoplasmic reticulum protein retention receptor 2)
- KIAA0319L (KIAA0319 like)
- KNG1 (kininogen 1)
- L1CAM (L1 cell adhesion molecule)
- MAGOHB (mago homolog B, exon junction complex subunit)
- MRM2 (mitochondrial rRNA methyltransferase 2)
- MVB12B (multivesicular body subunit 12B)
- NPRL3 (NPR3 like, GATOR1 complex subunit)
- NR4A1 (nuclear receptor subfamily 4 group A member 1)
- NRXN2 (neurexin 2)
- OXSM (3-oxoacyl-ACP synthase, mitochondrial)
- PLCE1 (phospholipase C epsilon 1)
- PLS1 (plastin 1)
- POU4F3 (POU class 4 homeobox 3)
- PRPF18 (pre-mRNA processing factor 18)
- PSPH (phosphoserine phosphatase)
- PTMA (prothymosin alpha)
- SOS2 (SOS Ras/Rho guanine nucleotide exchange factor 2)
- SYNRG (synergin gamma)
- TDRD3 (tudor domain containing 3)
- TFEB (transcription factor EB)
- TIMM8A (translocase of inner mitochondrial membrane 8A)
- TMEM131L (transmembrane 131 like)

Down-regulated or lower (65):
EML3, IFNGR1, CEACAM7, CHL1, IL6ST, IGL, GM2A, DLEC1, GFAP, ACKR4, KRT31, DPYD, CTNND1, IFNA2, APC2, DNAH17, ALDH6A1, CDK2, HSPA1L, CDH18, HFE, CTTN, C6orf62, ADCY2, NTRK2,
PVRIG, MELK, ARFIP1, ARHGAP25, AAK1, RTL10, CAV1, ATP6V0C, CCL18, CENPC, DNAJC9, SIRT5, UBE3B, DHRS2, CIB2, ACRV1, BLNK, CUL5, SMAD3, AMOT, ARID4A, CCDC22, TMEM164, AKAP1, COL8A1,
CYP2A6, DDX19A, GH1, PTK2B, CD47, PDIA6, DSG2, COL11A2, DCP1A, ZKSCAN5, ITGB4, IGFBP2, DVL3, DCPS, ASIC3

Gene list: CPC006 A375 24H-lde225 (nvp-lde225)-10.0
